BRD-K87909389_alvocidib_HS578T_24_h_0.04_um
Homo sapiens, Harmonizome dataset LINCS L1000 CMAP Signatures of Differentially Expressed Genes for Small Molecules

Set type: small molecule perturbation
Association: gene-small molecule associations by differential expression of gene following small molecule perturbation
Measurement: gene expression by L1000 assay

Increased expression (83):
- TFF1 (trefoil factor 1)
- LUC7L3 (LUC7 like 3 pre-mRNA splicing factor)
- RIT1 (Ras like without CAAX 1)
- PTPRO (protein tyrosine phosphatase receptor type O)
- KLK10 (kallikrein related peptidase 10)
- C7 (complement C7)
- DUSP6 (dual specificity phosphatase 6)
- SLC7A8 (solute carrier family 7 member 8)
- PRSS2 (serine protease 2)
- AQP1 (aquaporin 1 (Colton blood group))
- AREG (amphiregulin)
- EPHA3 (EPH receptor A3)
- RASA4 (RAS p21 protein activator 4)
- SELL (selectin L)
- TFPI2 (tissue factor pathway inhibitor 2)
- CD9 (CD9 molecule)
- HLA-DQB1 (major histocompatibility complex, class II, DQ beta 1)
- LYN (LYN proto-oncogene, Src family tyrosine kinase)
- HSPB8 (heat shock protein family B (small) member 8)
- ADORA2B (adenosine A2b receptor)
- FAM30A (family with sequence similarity 30 member A)
- HP (haptoglobin)
- CHI3L1 (chitinase 3 like 1)
- RAB5C (RAB5C, member RAS oncogene family)
- PPIG (peptidylprolyl isomerase G)
- ASCL1 (achaete-scute family bHLH transcription factor 1)
- CCND1 (cyclin D1)
- COLEC12 (collectin subfamily member 12)
- TWNK (twinkle mtDNA helicase)
- TNC (tenascin C)
- MRFAP1L1 (Morf4 family associated protein 1 like 1)
- S100A12 (S100 calcium binding protein A12)
- KLHL21 (kelch like family member 21)
- RGS10 (regulator of G protein signaling 10)
- CXCL1 (C-X-C motif chemokine ligand 1)
- NOLC1 (nucleolar and coiled-body phosphoprotein 1)
- ALDOB (aldolase, fructose-bisphosphate B)
- 1060P11.3
- ANKRD10 (ankyrin repeat domain 10)
- HSPH1 (heat shock protein family H (Hsp110) member 1)
- S100A9 (S100 calcium binding protein A9)
- C1orf116 (chromosome 1 open reading frame 116)
- P3H2 (prolyl 3-hydroxylase 2)
- PRR7 (proline rich 7, synaptic)
- KCTD5 (potassium channel tetramerization domain containing 5)
- PRRC2C (proline rich coiled-coil 2C)
- CA2 (carbonic anhydrase 2)
- CHERP (calcium homeostasis endoplasmic reticulum protein)
- HMOX1 (heme oxygenase 1)
- BAG3 (BAG cochaperone 3)
- CYP1B1 (cytochrome P450 family 1 subfamily B member 1)
- TSPAN7 (tetraspanin 7)
- SPON1 (spondin 1)
- GPX3 (glutathione peroxidase 3)
- AK4 (adenylate kinase 4)
- COASY (Coenzyme A synthase)
- MALL (mal, T cell differentiation protein like)
- RBP4 (retinol binding protein 4)
- FRZB (frizzled related protein)
- PDZK1IP1 (PDZK1 interacting protein 1)
- CXCL14 (C-X-C motif chemokine ligand 14)
- S100A8 (S100 calcium binding protein A8)
- IL1RN (interleukin 1 receptor antagonist)
- DEFA4 (defensin alpha 4)
- SCNN1A (sodium channel epithelial 1 subunit alpha)
- DDC (dopa decarboxylase)
- G0S2 (G0/G1 switch 2)
- KLK11 (kallikrein related peptidase 11)
- PCP4 (Purkinje cell protein 4)
- PPIF (peptidylprolyl isomerase F)
- KLF10 (KLF transcription factor 10)
- UTP14A (UTP14A small subunit processome component)
- BRD4 (bromodomain containing 4)
- HSPA1A (heat shock protein family A (Hsp70) member 1A)
- SPINT1 (serine peptidase inhibitor, Kunitz type 1)
- DUSP7 (dual specificity phosphatase 7)
- LEF1 (lymphoid enhancer binding factor 1)
- CD52 (CD52 molecule)
- CDC42EP3 (CDC42 effector protein 3)
- CD1E (CD1e molecule)
- TIMP3 (TIMP metallopeptidase inhibitor 3)
- GUCY1A1 (guanylate cyclase 1 soluble subunit alpha 1)
- PCK1 (phosphoenolpyruvate carboxykinase 1)

Decreased expression (51):
AARS1, ALDH1A1, ANXA2, ATF5, ATP5MC2, C2CD5, CAST, CCN1, CEP15, CLU, CXCL9, DBI, DDIT4, DEPP1, DLC1, ECI1, ENPP2, FZD7, GAS1, GNAS, GSTA4, GTPBP8, H2AZ2, HLA-B, HLA-DQA1,
IGFBP7, KLF2, KLF6, MACF1, MCAM, MCM5, MTUS1, MYL6B, NIBAN1, NREP, NT5DC2, NUPR1, PCSK2, PFN2, PLAAT3, PLS3, RHOB, RTN3, SEPTIN10, SMARCA1, SMC4, STAT1, STMN1, TMEM50A, TMSB15A,
WWTR1
